Organism: Homo sapiens
Source: Harmonizome dataset NIBR DRUG-seq U2OS MoA Box Gene Expression Profiles
Set type: drug perturbation
Association: gene-drug perturbation associations by differential expression of gene following drug perturbation
Measurement: gene expression by RNA-seq

Increased expression (925):
RBBP8NL SRL AIMP2 UBC TMBIM6 CD63 GSTP1 GCNA EIF1 ATF4 SLC3A2 SH2D4B PFN1 ZNF593 RPL19 DMBT1 ATP6V0B RPL4 MYL12B RPL8 NME1 IMPDH2 EIF3K TIMP1 KRT18
RACK1 FBL PSMB3 NDUFB9 SNU13 SQSTM1 RSL24D1 AUP1 IRGM RPL13A ZNRD2 MPPED1 RPL7A YIF1A MRPL58 PSMA7 RPS4X INSL4 TAGLN3 EIF3D TKTL1 PDLIM4 NOP53 NSUN5 TMEM205
FAU PUF60 BEX2 VGF TNFRSF12A CDPF1 CUTA TMEM147 PFDN2 CIAO2B RNF181 UROD STMN4 NANS CORO7-PAM16 EIF6 RPL35 RPS18 CSNK2B NOSIP EXOSC4 RPS15 AEN IL32 NDUFA6
SCAF1 SNAPC1 CCT3 HHATL RUVBL2 RNASE1 NOP16 IMP4 ITPA SLC25A21 NOP56 RPS8 COX5A WDR74 PSMB7 FARSA CCT5 RPL18 NDUFA13 EIF3L YWHAB EBNA1BP2 TIMM13 CHURC1-FNTB EDF1
RPL36 DLL4 MRPL36 RRP9 PPIF EIF3C PSMD8 CHCHD2 NOL12 C19orf25 AVPI1 DDX10 ADRM1 TMA7 OSER1 DYNLL1 UQCRFS1 NOP2 PTRH2 RPP21 EXOSC5 RNASE7 NT5C TPM2 GPATCH4
HGS RPS2 GADD45A PES1 TRIP6 ARFGAP1 LDHB MRPS17 MRPL52 PSMC5 RPL7 C8orf33 PPP1R15A TUBA4A ELOB RPL15 RPL3 SF3B5 SAP30BP MRPL37 ARC RNF114 SCAND1 EEF1B2 PQBP1
PSMD4 NOL7 AKR1B10 RPS10 PEA15 MYL12A NACA MAD2L1BP COX19 EMG1 RRP12 PSMB2 EIF3I PSMB1 PPIH POLR2I ATP5PB CCDC137 AK2 POLR2G NDUFB4 SNRPD2 ITGAM UBA52 RPS6
PSMC4 PHF5A XAGE1A RPL5 PFDN5 DNAH3 NFKBIB SELENOS TRAP1 TIMM50 EMD NELFE SERF2 EIF3M MCL1 RPL28 TMX2 MYH6 PRDX5 CLIC1 INSC RPL37 PLK3 SNRPA UPP1
PPY NAA10 PHB2 NDUFS3 LEPROTL1 LBHD1 ADPRHL1 POMP MAFF NR4A3 RBM8A NPM1 DCTPP1 CXorf49B PCNA UFD1 BLVRB EIF2B2 RPS13 MRPS16 NAT9 FLII MRPS18A LGALS3 MTCH2
YBX3 RAMP3 RP9 EPHA2 NPM3 RNF39 SPHK1 TXNL4B PPIB CSRP1 MED10 RUVBL1 MRPL21 RPL27 BEST4 BYSL LY6K PIM3 EIF3H GDF15 RPS27A SAP18 MRPS21 PA2G4 NME1-NME2
BAG1 ECI1 JMJD6 ATP5MC2 GPANK1 RPA3 ATP5F1D FOSB CYSTM1 DUSP12 RPP25L GPN2 TRAF1 GADD45GIP1 IL11 BTN3A3 EIF3G MRTO4 CCT6A UTP4 NDUFB11 SDHB ZNF622 PDCD5 BUD23
NDUFS7 BCL2A1 MRPS15 RPL38 C11orf24 MRPL17 RPL9 IL6R RPL10L YDJC SF3A3 GALE FBXO22 NACA2 CTNNBL1 DNTTIP1 CCDC174 RPL10A PHC2 GOSR2 AREG MDH2 ETV4 PITPNB RPL26
EIF2B4 ZNF207 EEF1D CDC42EP1 ERGIC3 CSRNP1 SLC25A5 PHLDA2 BRD9 MRPS25 MRPL51 TRAPPC4 RPS9 KRT7 PRMT1 HLA-E CIB1 EMC3 BOLA2B UQCRH MRPL12 PSMD7 RPS16 SERTAD1 CNIH4
SNRPC ELOC IER2 EWSR1 NDUFC2 LSMEM1 YBX1 TOMM34 TUBA3C PNO1 MPC1 SNRPD3 EXOSC1 LAMB3 GSTO1 RRAD PRMT5 CDT1 VSTM1 DAGLB DNAJA3 RPL22 RBM4 GGT1 ID3
LIN37 IL23A HNRNPF DPF2 ATIC SLIRP UXT NLE1 PSMA5 ERH PSME2 LETM2 TXNL4A DCTN5 RPL6 CREB3L4 MED8 SDSL EIF2S1 LDLR PER1 SMDT1 RPL17-C18orf32 SLC16A9 FRMD6
EFTUD2 RPS3A FAM86B2 POLR3C MRPL13 DDTL CDK7 CPNE7 RSL1D1 MPLKIP MC5R NME2 KIF26B ADM MYC STOML2 CCT2 TXNDC17 MRPL15 ZNHIT2 CMC1 SF3B2 SURF6 XRCC5 ZFAND2A
TMEM200B POLR1D FAM110A SRPRB ILF2 CYCS POLR3D MRPS18B NDUFB8 GRHPR OTOS DNAH10 NTMT1 PSMG2 COPE NDUFAF2 RAB32 SRP68 TAF9 RPS5 POLR2C MRPL32 RASSF1 LSR AURKAIP1
HLA-A DDX56 ARFRP1 IDH3B PYURF TRMU NUDT5 CRABP2 NHP2 BMS1 ATP5MF RANGRF LRRC59 NFKB2 CCNI OTUB1 MRPL30 TRMT61A EIF4A3 NDUFA12 DMKN BRIX1 VPS25 VIM PCMT1
ATP5MC1 ATF3 TP53RK RAD51C PSMC2 SSBP1 GLRX3 ATP5F1A RXYLT1 DYRK4 UBE2Z COX6B1 PPA1 NDUFA11 ORMDL2 PSMC3 TNFRSF10B SPCS1 TRPV2 NDUFS8 RAB11A DDX27 ERVK3-1 EMP3 GOLT1A
PCID2 RFNG TATDN1 KLF15 EEF1E1 SACK1G BOLA3 CCDC51 SRP72 DGKI ARRDC4 ZNF787 NOB1 PRDX4 MRPL40 FAM241B CDC45 SURF2 COA4 RPS11 ETFB PFDN6 SLC35G2 ARFGAP2 GALR2
MRPS30 ATP5ME DDX39B WDR46 RRP36 ZNF655 TXNL1 ZPR1 SMAGP MAOA SYNGR2 GPR3 DCAF13 SAT2 NQO1 CCDC50 NOLC1 COPS6 KCNN4 GRWD1 SRGN PDRG1 LENG1 REEP5 COMMD1
UCK2 SGF29 HAUS7 RPL30 TMEM190 LSM3 NKD2 MANBAL TMED3 IFRD1 TIMCC PSMG4 TMEM11 SYP CFAP58 RFT1 NOL6 FOSL1 DDB2 FAHD2A UQCC2 UTP14A WDR54 ZFAND3 C19orf38
MUC5AC BFAR CDX2 MRPL47 MRPL54 TARDBP MRPS35 SUCLG1 TSG101 GNL2 MAGOHB CNBP DRG2 PAICS ALOX12B POLR1E PPP1R35 NIFK SRP19 DPM1 RPL29 C12orf42 CNPY2 VTA1 HBA2
HINT1 POLM MRPL10 USP36 ATP5PD UTP3 RPF2 POLR2L GNG5 PTGES3L-AARSD1 ZNF79 MRPS18C CD274 UNCX UBXN1 BRF2 SRSF10 RPP38 TGFA PSMF1 CIRBP CMSS1 TNFAIP3 PTPRN SUPV3L1
ATG3 SNED1 TREX2 NISCH SDCBP2 YRDC PINX1 PTX3 CSNK1D POLDIP2 FOS SGTA RPP40 NDUFAB1 SUPT4H1 TIPRL SLC6A3 GNL1 CD59 SCRT1 AFG3L2 DNAJA2 SLC50A1 UBXN6 GPS2
TAF4B SWI5 ABCG2 NR0B1 FSTL3 GATA3 TMA16 PDCD11 ACOT9 CHST8 SLC25A19 MAP2K3 EIF5 DDX5 EMC8 EEF1AKMT4 GNL3 LACTB2 PAM16 TFPT NEURL3 RBX1 UBIAD1 MALSU1 COPS5
ZFPM1 MCFD2 SERP1 ERCC1 DNAH17 TMEM70 CTU1 SEC61G C8orf76 MPC2 FOXD1 GTPBP4 RAB10 SEC14L2 PRPF6 BAG2 ARMC10 RPUSD3 CT45A8 TOMM40 RPLP2 CEBPD S100A6 PPIA FBXO17
TNFAIP8L2-SCNM1 BNIP1 C11orf98 LLPH RGS20 FAM216A JMJD4 HACD1 PSMB6 ARL14 MOB2 TRAPPC2L HES7 SRI ALKBH2 CDO1 WDR75 S100A9 AIMP1 SLC7A6OS PSMA2 DPF3 ZNF77 ERICH1 METTL5
KDM6A ODR4 DHRS7B RPF1 FRG2C MRPL35 COL5A3 ITPRIP NEFH DPH2 DRAP1 SLC49A4 TMEM208 UFSP1 ATP1A4 PAIP1 HMGCL PSME3 RPL12 PPM1G TMEM182 POLK SYS1 ATP5PO EIF4A2
CYP4F3 CCT8 TIMM8A CCDC86 HDDC3 GRSF1 RPL26L1 GABARAPL1 INTS12 RCC1 ZNF239 SEC13 SLC43A3 HSBP1 ZNF222 ACOT4 NGF NASP GSTM3 UTP25 DNAJC2 NOP58 PDHB PNPLA2 DDX49
PPP1R1C PDCD2L TBCC HSPA9 ZYX PDHA1 PIP5K1A GAR1 TEX10 PTS LETMD1 PSMA1 TXNIP TFE3 SSR4 C9orf85 CGB2 EML2 ECHS1 TRPV3 TMEM184A CHAC2 MDP1 TIPARP VAV1
NOC3L RFTN1 RABEPK AKR1B1 MRPS31 ATP5F1C YIPF4 ZNF844 TTC9B ABHD16A IFRD2 TSTD1 LYSMD2 ESF1 SETX PSMA3 EXOSC8 DCAF10 ROMO1 RCL1 EMC6 MITF CD44 DIMT1 LCE1E
PAGE2B HIKESHI PSMD14 ORC6 NDUFV3 EXOSC9 FXR2 LPXN RPAP2 CERS6 ST20-MTHFS EGR4 ZKSCAN1 PIP4P1 RPSA B3GALT6 FAM86B1 SF3B1 BCAS2 MXD1 DPM3 TIMMDC1 DESI2 UFM1 EIF2B3
DHRS11 COX4I1 NAT10 CGRRF1 TAF10 ANTKMT LBX2 FIP1L1 RRP8 AHCY POLDIP3 PRPF38A DERL1 SLAMF7 SNAP29 SHLD3 FTSJ1 MAIP1 RPS26 TFB2M SRMS PELO CD2BP2 TERF1 MTLN
TOX4 CAMKV WDR33 B9D1 NDUFAF3 URM1 HPX RPL11 SH2D3A PPARGC1A PPP1R9A FBXW8 ADAMTS17 PSMD6 SLC25A45 AP5Z1 ZNF165 BCL7B ELOF1 EPCAM ZFYVE27 SDHAF1 TCN2 UBE2N ZNF7
TMEM14C DYNLL2 TCP1 CSKMT TENM4 SHISAL2B PYM1 ELP3 UCHL3 REXO4 RFXANK CYSRT1 TAF13 RPL14 NMD3 RAP1GAP2 NSUN4 SF3B6 ETV7 GCH1 ZMAT5 MRM2 DHX37 FRMD4A MT2A
ERCC2 TSLIG3C PEX16 EEF2KMT EXOSC10 RCN1 RNF113A CCDC121 LIMA1 IL1A OCIAD1 GAST VRK2 PSMD2 MCTS1 THOC7 SLC25A25 MAFK CAMLG MRPS27 GTF2A2 CA2 COPZ1 STK17A PPP1R2B

Decreased expression (743):
TUBB, HSPA1A, TMSB4X, ERG28, CLPTM1L, CRYAB, GPX1, HAPLN1, SERPINH1, SCD, PDXK, TGM2, SPARC, TRAPPC1, TMEM160, CPA4, LGALS3BP, STMN1, CD81, BMP4, RBP1, MXD3, TPM1, CCDC85B, FSTL1,
SSC4D, PDLIM1, PLOD1, SMIM29, FADS2, MARCKSL1, CDCA3, PMEPA1, SERPING1, CNPY4, NTHL1, CTSB, SUN3, TSPO, QPRT, SDF2L1, GNAI2, GPC1, MFAP2, MAGED1, SNRPN, TACC3, GM2A, C1QL1, GAS6,
GUK1, CTSA, LOXL1, EIF4EBP1, FXYD6-FXYD2, ANXA6, CALR, NME4, OLFML3, BIRC5, CCDC167, SNRNP70, GSTM4, CYB5A, POTEF, DDIT4, LRPAP1, EDN2, CALB2, TMEM109, VPS72, MPRIP, SCARA3, TGFBI, PCLAF,
THY1, EHBP1L1, ARPC1A, JUND, AP2M1, ACTG1, LAYN, KRT75, GRN, ARL4C, LPCAT4, TWF2, CENPX, GSN, REXO2, MVP, HSPBP1, DTYMK, C1orf198, CSK, CALM3, TCF19, HIGD2A, PTMA, HSPB1,
UBE2C, FZD2, DNAJC8, PRMT2, JPT1, ZDHHC12, MBOAT7, COMMD4, NIPSNAP1, ANXA11, CALM2, PRR11, TMEM37, TIMP3, KDM1A, HAPLN3, MMP2, GNB2, PCBP2, PSRC1, NES, DKK3, HCFC1R1, LAMP1, RAB34,
CCDC80, AP1S1, PIF1, OAZ1, LOXL4, SDC2, AP1M2, ARPC1B, NENF, CBX2, AMIGO2, TMED9, ARHGEF40, LRRC20, FKBP9, LARP6, COL1A1, EIF4E2, NREP, TOP2A, MSMO1, NME3, EMC10, MAPKAPK2, TMED4,
RTL8C, CTDSPL, DIPK1B, HCFC1, PGP, HNRNPD, JPH3, DHCR7, KIF20A, PAFAH1B3, VOPP1, LAMTOR4, SOX12, ROGDI, AK5, SUMO2, NEK6, C1QTNF2, CXCL14, TIPE1, PGK1, SDC3, TBCD, RNPEP, CDC25B,
TPST2, DAG1, RHOBTB3, SLC35B2, CSDE1, SELENOW, GSDMD, L1CAM, HDGFL2, CARHSP1, STX10, NDRG3, CANT1, NF2, ITGA3, AP2A1, METRNL, AHNAK2, MRPL14, C6orf15, CALM1, MYEOV, CCDC102A, MAGED4B, MYL9,
PSMB5, P3H3, KIF3C, PDIA6, VKORC1, PCYT2, COL4A2, IGFBP5, CNN3, FSCN1, JMJD8, TBCB, AKR7A2, TIMP2, FOXP1, CYTH3, MAP4K2, PLCXD1, EVL, ACKR3, P3H4, GINS2, PLCB3, HDAC5, ZCCHC24,
P4HA2, NAA38, CALU, KLHDC3, TNNT1, SRRT, PLCD1, CD276, TMEM219, KREMEN2, YWHAH, LMBR1, TUBG1, SUN2, METRN, MED16, FDFT1, ANAPC15, RNF138, IDH1, HSPA8, RTN4R, GAS2L1, GALK1, TLN1,
TUBB4B, ADD1, PDIA4, NRM, CMTM3, PTOV1, GNA12, SNRNP25, STEAP3, LMNA, SSNA1, MCM3, KRT10, CAVIN1, CHST12, CDKN2C, ARF5, BCL2L12, PNKD, COL16A1, MUSK, NT5DC2, BOK, NIN, TTYH3,
SFTPA2, INTS1, DEF8, TNNT2, USB1, NCAPD2, WNT6, RAB26, FIBCD1, DBI, RRAS, WFS1, DHCR24, XPO1, A1BG, URGCP-MRPS24, MELK, FOXM1, HYAL2, SREBF2, NUCB1, ZCCHC17, CLDN4, BEX3, RIMS3,
MKNK2, TK1, SLC22A17, CPNE2, ALKBH7, PINK1, CENPF, ANAPC11, AP2S1, NELFB, IDH2, TMEM98, ASAH1, MICOS13, TRAF7, TMEM132A, KANK2, MVD, LMNB1, CCND1, ATP6AP1, SRPX, PCLO, PTRHD1, PPP2R1A,
CENPM, KIF18B, RAB7B, CAMK2G, CLMB, RRM2, IRS1, CAV1, FASN, PCIF1, CXXC5, DPYSL3, GNB1, SFXN3, CDCA4, SERPINE1, PAQR4, WASHC5, GAMT, MKI67, USP5, NUTF2, MCRIP1, DPYSL2, NDUFS2,
COL4A1, MAP4, GNPTAB, MRPS34, HDLBP, CTSD, STK25, GADD45B, DYSF, PRDX1, ARHGEF39, ALKBH5, MOV10, SH3D19, ANXA8L1, CACNB3, LAGE3, FBXO2, GPC4, FAM20C, SMARCD1, MAGED2, TNFRSF1A, ARL2, CDA,
SVBP, TPGS2, TMEM14A, CTSL, AEBP1, AHNAK, TSPAN17, DNAJB1, LRIG1, ELAVL1, UBE2L3, BCAR1, ATOX1, RPL22L1, ITGB5, TLE5, BRAT1, BRD3OS, SNN, MYL6, EPHB6, IGFBP6, LFNG, MAP1B, SLC25A23,
SDR39U1, RNF187, ILF3, SEPHS1, LINC02762, ECI2, MICU1, PLIN3, FAM114A1, PLK1, QSOX1, CARD19, TEDC2, ERBB2, VEGFB, AURKA, GALNT17, GIPC1, NPLOC4, SPATC1L, BRICD5, HSD11B1L, MXRA8, CRTAP, TPI1,
MYBL2, TARBP2, SSBP4, SLC2A4RG, SELENON, F2R, GID8, PHLDB1, MPST, PTMS, MED25, TMEM106C, BCL7C, ZMYM3, HOMER3, FEN1, MICA, TFDP1, FOXS1, RUSC1, SMIM10L1, S100A4, CYB5R3, FOXO6, MYL2,
OAZ2, PHGDH, IMPA2, KCNJ3, AURKB, TMEM97, SPTB, MPND, MRC2, APOL1, UQCC3, PODXL, PLAT, PPP1CA, ESYT1, CREB3L1, RAP2B, CACFD1, JTB, NDN, SGPL1, CAP1, KDELR3, ELFN1, SLC25A1,
CKAP4, ICMT, LOXL2, PPP1R13L, NAP1L1, GPX8, MAPKAP1, CNPY3, SMAD6, SMARCA4, NCAM1, EIF5AL1, PRAME, TAF6, KRT81, COX8A, CNFN, CHD4, ARF3, MMP14, S100A2, ST3GAL2, CISD3, B4GALNT1, TP53I11,
RAD9A, FRMD5, MANEAL, INTS11, NAGA, GPRC5A, TAF15, TCEAL2, NADSYN1, IFNGR2, NEURL1B, MIB2, AHSA1, TECR, EPN1, GLS2, KHK, EI24, POLR1A, VCP, INPP5J, POMT1, MBTPS1, MCRS1, CBX1,
SPATA33, TXN2, SPG21, WNT11, OBSL1, SPPL2A, EIF2S3, EHD2, HNRNPA2B1, KRT8, PDK2, TGM1, TUBB6, LOC112694756, MYH9, PCBD1, SMAD3, FKBP1A, DCBLD1, NSD2, PARD6G, APMAP, PDPN, ARLN, RAB31,
FBXW5, ALDH3A2, C1orf53, PTPN18, COL5A1, KIAA0930, MAN1B1, VAMP3, POMGNT2, TINAGL1, SH3PXD2A, PPDPF, GPAT4, RNF26, APLP1, KIF4A, SHOC1, DBN1, THRA, NCOR2, P3H1, COL6A1, NT5C3B, UCP2, ITGAE,
PPP4C, BUB1B, PFKM, SREBF1, CDK4, FKBP1B, EXTL3, BEST1, ISOC2, GNPTG, LPCAT1, ARHGEF25, TNS3, FBXO44, RNASEH1, IL18, HDGF, HNRNPDL, PWWP3A, EXOC3, UBE2L6, IL11RA, TIMELESS, NLGN2, SAFB,
PSPH, CLIP3, RIPOR1, WIPI2, PPM1F, SYNPO, CDC42, COLGALT1, ST13, SCX, IFT22, NSDHL, BNIP3L, XPO6, PGAM4, SYNGR1, CRIP2, DEPP1, TMSB15B, TRIM28, PTPRA, TXNRD2, PLPP4, APBB1, LIMS2,
AP4M1, DNAJA1, ALDH3B1, NDUFB7, BIN1, CKAP2L, SCRN2, B4GAT1, MAB21L4, BCAT2, RABAC1, GLB1, ERI3, FSD1, MGAT4B, SHMT1, MAP2K2, UBAC1, LCTL, SLC29A4, TGFB1, AKIP1, CETN2, ATN1, IQSEC2,
RHOG, NFE2L1, SPATS2, TCF7L1, POC1A, ATP6V0D1, NUDT2, BABAM1, RAB15, RTN3, ADIPOR2, PKIG, CCDC24, RPS28, TNRC6B, DTX2, NCS1, PBK, NUCKS1, LRRN1, ANAPC16, PLPP2, CCDC9B, BRK1, SAPCD2,
TAFA5, RGS3, RPS14, THOC6, PXMP4, RNASE3, PRXL2B, ZNF740, MYO9B, PLCE1, ALPP, LMF2, NPC2, ANP32E, PPP1R9B, BMPR2, FAM171A1, CERCAM, GPNMB, MTUS1, TBC1D2, HAUS4, UBE2I, ABLIM1, TCP11L1,
TUBA1B, WNT5B, OGDHL, EDIL3, CCDC12, B4GALT3, ETHE1, TPX2, MOSPD3, YWHAE, HS1BP3, NOTCH3, SEMA7A, MIMS2, SDHAF2, CDC25C, ERGIC1, MLEC, PTK7, GLIPR2, ADAR, HSD17B4, METTL9, NBEAL2, SNRPB,
AP1B1, KNOP1, TLN2, GNB1L, ALDOC, PIMREG, ALDH7A1, MMP24, ACLY, GSTK1, SDF4, CTSH, CCDC28B, SNX21, UBL4A, SOX9, RCAN3, TNNI3

Gene list: BC-14-CG34_1uM
Dose=1uM, 2-[[5-chloro-2-[4-[4-(4-methylpiperazin-1-yl)piperidin-1-yl]-2-propan-2-yloxyanilino]pyrimidin-4-yl]amino]-N-cyclobutylbenzenesulfonamide (Novartis, 59737629)
Link: https://pubchem.ncbi.nlm.nih.gov/compound/59737629
